# RAB7A

Organism: Homo sapiens
Source: Enrichr library LINCS L1000 CRISPR KO Consensus Sigs
Set type: genes differentially expressed after knockdown, knockout, mutation or overexpression of the named gene
Resource: https://maayanlab.cloud/sigcom-lincs/#/Download

Up-regulated or higher (244):
AAGAB, AASS, ABCA8, ABCG2, ABHD6, ABLIM1, ACAA2, ACE2, ACOX2, ACP5, ACSL5, ACTB, ADD3, ADIRF, AK4, AKAP12, ALCAM, ALDH1A2, ALDH5A1, ALDH7A1, ANXA1, ANXA6, AOC1, AP1S1, AP1S2,
AP2B1, APLP1, AREG, ARPC1A, ASS1, ATP5PD, ATP6V1D, ATP6V1G1, ATP6V1H, AUTS2, BAMBI, BATF3, BCL11A, BCL2A1, BEX1, BEX3, BIN1, BMP7, BST2, CA2, CAPNS1, CAPRIN1, CARHSP1, CCL22, CCNG1,
CD200, CD52, CD83, CDC14B, CDC20, CDK18, CFI, CHEK2, CHMP2A, CHP1, CHST11, CITED2, CLIC3, CNIH1, CNTNAP2, COX15, COX7B, CPVL, CRABP1, CRIP1, CST7, CTSO, CTSW, CXCL12, DIAPH2,
DKK1, DLST, DNAJA3, DNASE1L3, ECM1, EDN3, EIF2S1, EIF2S3, EIF4B, EIF4EBP2, EIF5A, ENPEP, ENPP2, ERAP2, ERLIN2, FABP7, FIS1, GALNT10, GALNT11, GALNT12, GAP43, GATM, GINS2, GLIPR1, GNAQ,
GOLGA7, GPR183, GPR37, GSPT2, GSTZ1, GYPC, HAPLN1, HBB, HILPDA, HLA-A, HLA-B, HMGN1, HMOX2, HPGD, HSBP1, HSDL2, HSPA8, HSPD1, ICAM3, IFI27, IFI6, IFIT1, IFIT3, IFITM1, IFITM2,
IGFBP4, IL13RA2, IL1R2, IL2RG, IMPDH2, INPP5F, ISG15, ITGB3, JPT2, JUND, KCNJ15, KCNJ16, KLK6, KRT18, L1TD1, LAMP3, LDB2, LMNB1, LMO2, LY6H, LY9, MAGT1, MALL, MCTS1, MDFIC,
MDK, ME2, METRN, MRPL15, MRPS33, MT1E, MXI1, MYBL1, NDFIP1, NES, NLRP2, NMI, NPIPB3, NPM1, NRN1, OLFML3, OPHN1, P2RY14, PADI2, PAK1, PAPSS2, PDAP1, PDE4B, PDIA3, PEBP1,
PEG3, PHLDA1, PLGRKT, PLIN2, PLP1, PLPBP, PNMA2, PPBP, PRKCQ, PRODH, PRPF4, RAB11FIP1, RAD23B, RASSF2, RBM34, RBMX, RBP1, RCAN1, RCN1, RGS4, RHOB, RNASE1, RPL36, RRAGD, SALL1,
SCD, SCGB2A1, SELL, SET, SFRP1, SHOC2, SIRT3, SLC25A15, SLC26A3, SLC4A4, SLC5A6, SLC75A1, SLC7A5, SMC1A, SNX11, SP110, SPINK2, SPRED2, SPRR3, SPRY2, STK17A, STOM, SULT1B1, SYK, TAGLN2,
TAL1, TARP, TCEA1, TMEM268, TMT1A, TNIK, TOMM20, TOR1A, TOX, TPBG, TPST2, TRAF4, TRIB2, TRIP6, TRMT2B, WSB2, YIPF6, ZBTB20, ZDHHC6

Down-regulated or lower (244):
ITGA6 DSP LTF WTAP SLIT2 AKT1 AKR1C3 SERPINB5 MAFB ANKRD17 RIN2 COL7A1 KIAA0930 MEIS1 RGCC ALDH1A1 CD163 S100A8 LAMB2 AKR1B1 CKB TUBA4A TGFB1I1 C1QB IRF6
LRRC8B MMP10 ST6GALNAC5 KRT15 KLK2 CXXC1 LUM SCARB1 PLXNB2 LAMA5 NAXD DOCK4 NNMT CYP1B1 SERPINF1 CAMKK2 TACSTD2 JAG1 HS2ST1 NEFH MSMB LCN2 TPSAB1 SERPINB2 RTN1
MLF1 CD9 CD320 RPS4Y1 MAOA AQP3 KRT16 LGR4 CXADR TOX3 CD14 NUPR1 HES1 PKP1 KAZN EIF1AY NEDD9 KRT23 ARHGEF10L AEBP1 SUSD6 GAS1 MXRA5 KLK3 AHNAK2
DES TCIM GGA1 CSTA GAPDH HSPA1A TPSB2 KIF13B TGFBR3 IRS1 COL15A1 IRAK1 CLDN1 LTBP3 PLXNC1 SF3B2 COL4A5 TSPAN12 DEGS1 EHBP1 TNS3 FOXD1 AKR1C1 SPSB3 NINL
NDRG1 USP9Y COMT GMDS MFAP5 PLXNA1 DNAJB2 PERP TIMP3 MEIS2 FAM114A1 SNRNP70 IGF2R CFB CRY1 SNAI2 LOXL1 PLBD1 KCNN2 KRT7 PDGFRL KLC1 ELF3 VTCN1 MMP1
FBLN1 MAP7 MYO6 SLC44A4 GABRP FARP1 CCL18 UPK1B ME1 BASP1 BAD F13A1 DPP4 APOD SYNGR3 TM4SF1 OSR2 PLCB1 CTSH MICALL1 TCN1 GATA2 MMP7 COMMD3 INPP5A
CP FLOT1 AGR2 NRCAM S100A2 YBX3 GPX2 DNAJC12 NBPF10 DCLK1 KRT14 KLK11 PLTP DSC3 VSIG4 CHD3 NPHP4 ABCF1 TAGLN KRT5 DDX3Y PCP4 EVI5 FCGR2C PPP3CA
FN1 HEBP2 IGFBP1 MICALL2 KRT17 PPL LAMB3 AGTR1 COL16A1 MBD2 SLPI SOX9 EGFL6 STK26 SMAD7 CD55 S100A9 LPAR6 DCN AKR1C2 GADD45A FAM13A WDR7 CCL19 NXN
TUFT1 EFNA1 PDZRN3 SOSTDC1 LIMCH1 DACH1 SETBP1 PYGL BTG1 BMI1 GNA11 LYZ RAI2 CCN3 ZNF185 IFT57 DYNC2H1 ALOX5 PLA2G4A LPL CXCL1 AHR CTSK CLK2 NKX3-1
INHBA PAN2 KCND3 TIMP4 GABRE BICC1 KIF5B CYTH1 KDM5D PMP22 SLC38A6 PDE10A PHF10 COCH TES PIEZO1 OSBPL10 OSBPL3 EML3
